BRD-K83673542
Homo sapiens, Harmonizome dataset LINCS L1000 CMAP Chemical Perturbation Consensus Signatures

Set type: small molecule perturbation
Association: gene-small molecule associations by differential expression of gene following small molecule perturbation
Measurement: gene expression by L1000 assay

Increased expression (261):
VCL, PTPN11, PSIP1, SLC17A1, ACTN3, NARS1, NECTIN3, SEPTIN2, DRD4, PPIP5K2, FBXW10B, AMACR, PHF24, EIF4G2, BMP8B, PRKN, CSE1L, KDR, NR5A1, OLFML3, HNRNPR, HNRNPAB, CALCA, PLK2, HEYL,
CDC42BPA, FSTL1, CDC14A, SH3BP4, GFRA3, ADGRL2, GUCA1A, IL3, ITGB1, PITPNM3, SEPTIN10, MPIG6B, SKIC3, NECTIN1, EPRS1, IL17B, TIMCC, EFCC1, CRIM1, USP32, NPR3, SLC25A42, EIF5B, TPM1, EXTL1,
CAVIN3, STAT1, DRD3, KCMF1, FBXO24, CYSLTR1, OR1A2, AMOTL2, TGOLN2, GALNT10, WWTR1, NSD2, CRHBP, POU3F3, HIC1, ARHGAP28, PCDHA6, ZNF81, MIA2, TMEM109, PDZD7, OLFML2A, TGFBRAP1, GSC2, KCNB2,
PTP4A2, SCN7A, ROBO4, SACS, GNAT1, BABAM2, SCN11A, MMRN1, GNRH2, ROR1, ACOXL, KCTD12, BCAT2, RAP2B, PLOD3, BOK, TSBP1, FOXD3, RTN4, TEX261, LRAT, POLR3G, CNDP2, PNOC, TOX,
ITPR3, XCR1, ITGB2, SLC6A13, BPESC1, DUSP7, ASCC3, NES, ABCE1, SORL1, ARPC2, FAT4, FOXD2, PRKCQ, CALCB, CHRNE, S1PR5, LRPPRC, VCAM1, KCNJ12, MYH8, NTN1, CARD10, GLRA3, SPICE1,
TEK, NAT8B, NEDD4, PRRC2C, MYBPC2, STAG1, USP48, MCF2, MTRR, OTUD4, MYOF, PTPRG, TMPRSS15, UGT2A3, GLRA1, CBX2, OMP, EHBP1, EPHX3, RBMY2FP, R3HDM1, TRIM37, CAPZA1, GRSF1, SV2C,
YTHDC2, GCM2, MELTF, HTR7, SLC22A11, GLP2R, NIN, BYSL, IFITM2, KCNQ2, ATR, MAGEC3, WDR3, GRM8, HAPLN2, CHRNA1, OR2J3, THSD4, MYRIP, ITPRID2, PTH, HCN2, MLLT11, RHOBTB2, CLDN16,
WWC3, HRC, PUM3, HNRNPA2B1, EXOSC1, DHX15, TH, CDC42EP1, FANCL, PPP4R1, ZNF41, AFDN-DT, QPCTL, UTP20, PTPRD, IFITM3, CRYGC, AVP, NACA4P, CCDC70, NTRK1, CDKL5, RUNX1T1, ADAMTS8, FBXW2,
CASKIN2, GPR25, FNDC11, TTC27, SETD3, ALDH1A3, SLC20A1, PRKX, PXDN, GRIN2D, SOX14, DPYSL2, FNDC8, FAM168B, GNAT2, HOXB8, HSPA12A, MTMR2, HNRNPD, FOXRED2, ZNF217, CIT, TNFSF11, GLI2, HOXD12,
URB2, SMAD2, SAR1A, CTNNAL1, GIPC2, ERBIN, HCRTR1, BPY2, ADGRA2, RCVRN, WNT10B, ANKRD27, TRIO, TXK, MMP17, ESRRB, UBE2D2, TJP2, SMC1A, SLC22A13, RAB11FIP5, CCKBR, CDX4, UBE3B, FOLR1,
CALY, MYCT1, SLC25A13, PRSS8, RORB, PHF20, DKC1, ACTR3, OTOF, CCDC198, SH3TC2

Decreased expression (206):
GLUL, FKBP4, RARRES1, TMEM50B, KAT8, CHCHD2, ZNF273, GGA2, SURF1, ZNF226, THAP1, ATP12A, GORASP1, AK4, ITPR1, OMG, MIR9-1HG, PEX12, C3AR1, ZNF107, POM121L9P, ADPRM, PDK4, PLP2, ACYP2,
PEX11A, MT3, NPL, BCO1, TAF12, CIB1, DOP1B, DYRK4, SCD5, OXSM, EFNA3, HEMK1, RHPN1-AS1, UFD1, SS18L2, MATCAP2, KAT6A, ZFYVE21, RALGDS, IFT46, CDK5, PLD1, BIRC3, PHEX, PARD6A,
NDUFB2, LUC7L, TSPAN31, TANK, IL33, SULT1A1, CTLA4, DCXR, ZNHIT1, MAX, FGGY, ANKZF1, SLC26A10P, GABRB1, SCAMP1, PHKA1, MTARC2, IKBKB, IRAK4, ATP6V1F, CACNB2, FGA, ZNHIT3, TERF2, PFDN5,
GTPBP8, METTL25B, MYCBP, ABCB7, DGKG, CSNK1D, FAM32A, ANG, SETMAR, EIF1B, STX4, PTPRF, MED8, NCF4, CREM, CPD, TMEM248, TMEM45A, RETREG1, WSB1, LYRM2, PHF8, ENY2, BUD31, NEDD8,
CGGBP1, MUC5AC, RNASEL, TMEM242, HRK, GPBP1L1, CFD, TMT1A, MKS1, HIPK2, ZNF136, ZDHHC4, SF3B5, F3, DHRS9, SMARCD2, FCGBP, KLHL27, CXCL3, CCRL2, SPACA9, NDRG2, KLF9, NRIP3, GATD3,
LINC00623, ZNF430, EMC9, PIN4, CYP2A13, TRIM66, TINF2, PSMC4, ELP5, CCNO, TRIM38, GABPA, GPRIN2, BOLA1, HSBP1, IQCK, ATP6V1H, PEF1, LINC00339, ADAMDEC1, LOX, PAN2, IFT22, B4GAT1, PRR14,
DCP1A, TENT5A, SEC61G, HLA-DMB, NOS1AP, MRPL40, LTF, PDE8B, GSTO1, BSN, AIP, YAF2, SLA, CIAO2B, TIMP4, LAIR1, ERO1A, GPNMB, SAP30, NTRK2, ACVR2B, CCR6, CXCR6, POLR3K, TM4SF5,
SPINK4, MAGOH, DEF8, TOX4, SLC17A5, MDM2, PIK3R3, CRAT, CHIC2, NALF2, ZNF253, TM4SF4, TLR1, POR, SNAPC1, MARCHF5, SGK2, STX7, YJU2B, CYBRD1, TARBP2, EIF4EBP1, TRAPPC6A, PDCD6, WTAP,
UTY, PPP4C, CRB1, CXCR3, F5, ZCCHC10
